Set: CHRND
Species: Homo sapiens
Database: Enrichr library LINCS L1000 CRISPR KO Consensus Sigs
Set type: genes differentially expressed after knockdown, knockout, mutation or overexpression of the named gene
Resource: https://maayanlab.cloud/sigcom-lincs/#/Download

Up-regulated or higher (244):
ABHD17A, ACP5, ACTL6A, ADO, AIF1, AKR7A2, AMACR, ANXA3, APOBEC3G, APOC1, ARG1, AZGP1, BBOX1, BCL2A1, BET1, BIN2, BIRC5, BPI, C1D, C1QBP, CALML3, CALML5, CAMKK2, CAPG, CASP1,
CCL5, CD300A, CD48, CD52, CD59, CD69, CD9, CDC42, CEACAM8, CEBPG, CENPU, CGRRF1, CHI3L1, CHIC2, CITED2, CLEC2B, CLEC3B, CLGN, COMMD8, COMP, CPVL, CRABP2, CRCT1, CREB1, CRYL1,
CST6, CST7, CSTA, CTSD, CXCL11, CYB5A, DCK, DCUN1D4, DCXR, DEFA4, DEFB1, DNAJA3, DPP4, DSE, DYNLT1, EFEMP1, EIF1AY, ELP5, EMC6, ENPP4, EREG, EVI2A, F2R, FABP4, FABP5,
FCGR2B, FCGR2C, FLG, FST, GADD45G, GCA, GGH, GLS, GMNN, GOLGA7, GOLT1B, GPN3, GPR65, GPX1, GPX3, GSTA4, GTPBP8, GUCY1A1, HMGCS1, HMGN4, HOPX, HPGD, HPGDS, HS3ST1, HTRA1,
IDI1, IFNAR1, IGFBP2, IL10RA, IL7R, ILF2, ITGAE, KCTD12, KLHDC3, KLK11, KLK5, KLK7, KLK8, KRT10, KRT14, KRT15, KRT16, KRT23, KRT5, KRT6B, LAPTM4B, LCN2, LIPA, LITAF, LOXL1,
LPAR6, LSP1, LST1, LTF, LY6D, LY96, LYPLA1, MAD2L1, MCTP1, MDFIC, MED7, MIS12, MMP7, MPC2, MRPL13, MRPL17, MRPS12, MSMO1, MT1E, MYH3, NDUFB5, NIP7, NKG7, NMU, NOX4,
NPEPL1, NREP, NSL1, NUPR1, NXT1, OGFRL1, PAK1IP1, PAN2, PCP4, PDZK1IP1, PECR, PHLDA2, PI3, POLE2, POLR2G, POLR2I, POLR2L, PPL, PPP3CB, PSMD10, PSPH, PSRC1, PTGER4, PTN, PTTG1,
PTX3, PYCARD, RAB38, RARRES2, RBP1, RBP4, RBX1, RECQL, RGS10, RNASE1, RORA, RPA3, RPS4Y1, RRAGA, RTN2, S100A2, S100A4, S100A7, S100A8, S100A9, SAMSN1, SAR1B, SDC1, SDHAF3, SFN,
SFRP4, SGCB, SIX2, SLC15A2, SLFN12, SLPI, SNRPD2, SPART, SPRR1A, SPRR1B, SPRR2B, STX8, TACSTD2, TARP, TCEAL9, TCF21, TEX30, TFAM, TFEC, TGM1, THAP12, TIMM22, TK1, TM7SF2, TMEM126B,
TMEM14A, TMEM14B, TMEM45A, TNFSF10, TNNI2, TNNT1, TRAPPC3, TREM2, TTK, TUBA1A, TXNDC9, TYW2, UPP1, UQCRFS1, VAMP8, VCAM1, WTAP, XCL1, ZDHHC4

Down-regulated or lower (246):
MAGEA12, MYOF, MAF, TRIM22, PSMD11, NR4A1, CPT1A, LAMB1, MGLL, SERPINA1, MBOAT7, ATP1B3, NID2, LMO3, HEPH, VAMP1, YWHAB, LMO2, RHOBTB3, FLRT3, SELENOP, FOXO1, ACVR1B, QPRT, BAG3,
AKR1C2, CPS1, NEBL, IRS1, ECPAS, SPRY4, ELP1, AKAP8, ZYX, COL5A2, HNRNPA1, PIP5K1B, EIF3A, TBL1XR1, ZNF318, CEMIP2, MAN2A1, TGM2, LUM, KIF3B, VCP, PDE8B, HOXB7, ADM, OLFM4,
CASK, GRIA2, IL6ST, SHTN1, IMPDH2, UBA1, INSR, NEK9, DYNC1H1, MCF2L, ABHD4, ZC3H13, PLCB4, SEC14L1, FA2H, CHRNA3, DNAJC6, DOCK9, PIK3C2B, RTN1, MAOB, CDIPT, MACF1, S100P, SIK1,
AGR2, MAB21L2, MAGED1, SLC2A3, EIF5B, BTBD3, USP9X, SPOCK1, NID1, PTCH1, SPTBN1, SRC, HNRNPU, HNRNPL, ZMYND8, LRRC41, GALNT2, GNAS, GNAQ, GPRC5A, EIF5, TSPAN13, COL1A1, CLCA1, LAMA3,
SYT1, CANX, MTUS1, SLC24A3, BTG2, PSD3, DUSP4, NOLC1, ZMAT3, NCOA6, RREB1, HMGA2, TNFRSF10B, CRISPLD2, HSPB1, PDHA1, FOXJ3, TM9SF3, OLFM1, BEX1, CDH17, VWF, DLK1, KDSR, TFF1,
ZNF638, PLCB1, APLP2, ITGA6, CHGB, DCLK1, SLC39A8, EGR1, CDKN1A, TCTA, CD93, COL6A3, IGF1R, ARHGEF40, LRP4, RAB21, TXLNA, SERINC5, ARHGAP32, STC1, CCNG1, TIMM17B, RBM10, PABPC4, STOM,
ALDH5A1, COL15A1, MYH11, DPP8, DKK1, CTSZ, SMC1A, MAP4K4, XPC, CHD4, LEF1, POU2AF1, YLPM1, CCND1, APOLD1, ARHGAP17, CEACAM5, STAT3, NUCLEOLIN, LAMC2, GOLM1, VLDLR, MUC5B, SLC20A1, DDX42,
MAGEA3, MKNK2, UCP2, DHRS11, RHOB, YWHAH, ATP1A2, SSBP2, MTMR11, WDR7, TACC2, EPCAM, SIDT2, MARCKSL1, ATP10B, EEF1A2, ADAM10, PCDH9, SCD5, SPRED2, ASAP2, TCF7, EIF2S3, KRT18, MAGEA6,
HSPA1A, NMNAT2, SCG2, AKAP7, RTCA, SETBP1, TMX4, C1S, MAP7, MSX1, AFF1, VCL, DDX21, SLC26A3, AKR1C1, RGS5, PBX1, DTX4, ANO1, PCSK1, TUBB2B, ITGA5, QPCT, LARP1, ALDH1A1,
TRIM44, LAMP5, COPG1, PLK1, SCNN1A, RAB15, SLC26A2, ADCY1, TBX3, GALNT12, INA, CHST11, COL6A1, TGFBI, LASP1, FHL2, FGF13, RCAN1, ANKRD11, GAB2, TENT5A
